# Phenytoin (sodium)_C32

Organism: Homo sapiens
Source: Harmonizome dataset Tahoe Therapeutics Tahoe 100M Perturbation Atlas
Set type: drug perturbation
Association: gene-drug perturbation associations by differential expression of gene following drug perturbation
Measurement: gene expression by RNA-seq

Phenytoin (sodium) perturbation in C32 cell line (Tahoe Therapeutics)

Increased expression (100):
FN1, LOC112694756, NAMPT, CDC73, CD109, LEF1, NDRG1, NAV2, FBXO7, EIF4H, EGLN1, CHSY1, TMEM178B, UBR5, BHLHE40, MIDEAS, NUP58, FYN, DDIT4, IL1RAP, ERO1A, RBM33, ICAM1, ARRDC3, A2M,
RNF145, HIF1A, EEF2, RNASE12, CABIN1, FLNA, AFDN, HELZ, RIPK4, MRTFA, ESYT2, RPL3, HSP90AB1, HLA-C, PLA2G4A, SETBP1, TANC1, PPME1, SPRED1, FOSL1, SAMTOR, HBP1, BIRC2, CUL3, DCAF8,
ANO6, HIVEP2, NBAS, PTPRJ, STOM, PLEC, GAS7, MKRN1, HOOK2, PPFIA4, CTNNA1, CNOT4, INPP5F, BTAF1, SSBP3, NEK7, CAPRIN1, EEF1A1, PPFIBP1, WDR45B, SMAD3, HERC3, KDM6A, MDM2, PRKAR1A,
ANXA5, COPA, BPNT2, NFKBIZ, TENT4A, PRRC2A, CNOT1, ANXA2, SLC6A6, IL6ST, MGAT5, VGLL4, TOP2B, RAB8B, SRRM2, FOXJ3, IQGAP3, NUMA1, ETV3, SLC2A3, ETS1, NEDD4L, CD74, TNKS, TFG

Decreased expression (100):
- GAPDH (glyceraldehyde-3-phosphate dehydrogenase)
- VIM (vimentin)
- MAGI2 (membrane associated guanylate kinase, WW and PDZ domain containing 2)
- IMMP2L (inner mitochondrial membrane peptidase subunit 2)
- GPC6 (glypican 6)
- IGFBP5 (insulin like growth factor binding protein 5)
- NLGN1 (neuroligin 1)
- HLA-B (major histocompatibility complex, class I, B)
- TMSB10 (thymosin beta 10)
- SERPINE2 (serpin family E member 2)
- PTMA (prothymosin alpha)
- PITPNC1 (phosphatidylinositol transfer protein cytoplasmic 1)
- HSP90B1 (heat shock protein 90 beta family member 1)
- FMN1 (formin 1)
- MDGA2 (MAM domain containing glycosylphosphatidylinositol anchor 2)
- DCBLD2 (discoidin, CUB and LCCL domain containing 2)
- S100A6 (S100 calcium binding protein A6)
- AKAP12 (A-kinase anchoring protein 12)
- VGF (VGF nerve growth factor inducible)
- FRMD4A (FERM domain containing 4A)
- CUX1 (cut like homeobox 1)
- TMTC2 (transmembrane O-mannosyltransferase targeting cadherins 2)
- NPAS2 (neuronal PAS domain protein 2)
- ASPH (aspartate beta-hydroxylase)
- CALD1 (caldesmon 1)
- IFI16 (interferon gamma inducible protein 16)
- TPT1 (tumor protein, translationally-controlled 1)
- TIMP3 (TIMP metallopeptidase inhibitor 3)
- ACTG1 (actin gamma 1)
- MACROD2 (mono-ADP ribosylhydrolase 2)
- COL19A1 (collagen type XIX alpha 1 chain)
- PRKRIP1 (PRKR interacting protein 1)
- FTL (ferritin light chain)
- HSPA5 (heat shock protein family A (Hsp70) member 5)
- EHBP1 (EH domain binding protein 1)
- SEMA3A (semaphorin 3A)
- PTK2 (protein tyrosine kinase 2)
- ENO1 (enolase 1)
- NPC1 (NPC intracellular cholesterol transporter 1)
- MT2A (metallothionein 2A)
- RPS8 (ribosomal protein S8)
- RPL35A (ribosomal protein L35a)
- BACE2 (beta-secretase 2)
- IER3 (immediate early response 3)
- HMGA2 (high mobility group AT-hook 2)
- SCFD2 (sec1 family domain containing 2)
- MAML3 (mastermind like transcriptional coactivator 3)
- GDF15 (growth differentiation factor 15)
- PTCHD4 (patched domain containing 4)
- SOX5 (SRY-box transcription factor 5)
- B2M (beta-2-microglobulin)
- ITPR1 (inositol 1,4,5-trisphosphate receptor type 1)
- IFI6 (interferon alpha inducible protein 6)
- TMEM158 (transmembrane protein 158)
- RPLP1 (ribosomal protein lateral stalk subunit P1)
- RPS6 (ribosomal protein S6)
- PCDH7 (protocadherin 7)
- DCT (dopachrome tautomerase)
- AKAP9 (A-kinase anchoring protein 9)
- MTHFD1L (methylenetetrahydrofolate dehydrogenase (NADP+ dependent) 1 like)
- HSP90AA1 (heat shock protein 90 alpha family class A member 1)
- MTDH (metadherin)
- HILPDA (hypoxia inducible lipid droplet associated)
- EXT1 (exostosin glycosyltransferase 1)
- PTPRD (protein tyrosine phosphatase receptor type D)
- EGR1 (early growth response 1)
- WSB1 (WD repeat and SOCS box containing 1)
- NAV3 (neuron navigator 3)
- SCD (stearoyl-CoA desaturase)
- RUNX1 (RUNX family transcription factor 1)
- LAMB1 (laminin subunit beta 1)
- CDK14 (cyclin dependent kinase 14)
- RNF24 (ring finger protein 24)
- ANKRD12 (ankyrin repeat domain 12)
- NUCKS1 (nuclear casein kinase and cyclin dependent kinase substrate 1)
- TRIM2 (tripartite motif containing 2)
- P4HB (prolyl 4-hydroxylase subunit beta)
- KTN1 (kinectin 1)
- RPL37A (ribosomal protein L37a)
- LINGO2 (leucine rich repeat and Ig domain containing 2)
- SFTPA2 (surfactant protein A2)
- RPL34 (ribosomal protein L34)
- ARHGAP5 (Rho GTPase activating protein 5)
- OXR1 (oxidation resistance 1)
- RPLP2 (ribosomal protein lateral stalk subunit P2)
- ENO2 (enolase 2)
- ZNF704 (zinc finger protein 704)
- PLCB1 (phospholipase C beta 1)
- UBE3C (ubiquitin protein ligase E3C)
- ARPC2 (actin related protein 2/3 complex subunit 2)
- S100A10 (S100 calcium binding protein A10)
- FBXO11 (F-box protein 11)
- S100A9 (S100 calcium binding protein A9)
- ZMYND8 (zinc finger MYND-type containing 8)
- SPARC (secreted protein acidic and cysteine rich)
- CD63 (CD63 molecule)
- BPTF (bromodomain PHD finger transcription factor)
- RPS19 (ribosomal protein S19)
- TAX1BP1 (Tax1 binding protein 1)
- RPL31 (ribosomal protein L31)
